# BRD-K41895714_AS-605240_MDAMB231_24_h_1.11_um

Organism: Homo sapiens
Source: Harmonizome dataset LINCS L1000 CMAP Signatures of Differentially Expressed Genes for Small Molecules
Set type: small molecule perturbation
Association: gene-small molecule associations by differential expression of gene following small molecule perturbation
Measurement: gene expression by L1000 assay

Increased expression (53):
- AMOTL2 (angiomotin like 2)
- AOPEP (aminopeptidase O (putative))
- ATP6V0E1 (ATPase H+ transporting V0 subunit e1)
- BCAM (basal cell adhesion molecule (Lutheran blood group))
- CD53 (CD53 molecule)
- CLIC5 (CLIC family member 5)
- CRYAB (crystallin alpha B)
- DAAM1 (dishevelled associated activator of morphogenesis 1)
- DHCR24 (24-dehydrocholesterol reductase)
- DLC1 (DLC1 Rho GTPase activating protein)
- DNAJB2 (DnaJ heat shock protein family (Hsp40) member B2)
- EFEMP1 (EGF-like fibulin extracellular matrix protein 1)
- FABP4 (fatty acid binding protein 4)
- FAM50A (family with sequence similarity 50 member A)
- FERMT2 (FERM domain containing kindlin 2)
- FLNA (filamin A)
- FOLR1 (folate receptor alpha)
- GADD45A (growth arrest and DNA damage inducible alpha)
- HACD1 (3-hydroxyacyl-CoA dehydratase 1)
- HP (haptoglobin)
- ICAM1 (intercellular adhesion molecule 1)
- IGFBP2 (insulin like growth factor binding protein 2)
- IGFBP3 (insulin like growth factor binding protein 3)
- IRAK1 (interleukin 1 receptor associated kinase 1)
- KIF2C (kinesin family member 2C)
- LAPTM4B (lysosomal protein transmembrane 4 beta)
- LMCD1 (LIM and cysteine rich domains 1)
- LPL (lipoprotein lipase)
- LYPD1 (LY6/PLAUR domain containing 1)
- MAGEA3 (MAGE family member A3)
- MYL9 (myosin light chain 9)
- NFKBIA (NFKB inhibitor alpha)
- NNMT (nicotinamide N-methyltransferase)
- NR3C1 (nuclear receptor subfamily 3 group C member 1)
- OXTR (oxytocin receptor)
- PDLIM1 (PDZ and LIM domain 1)
- PLS3 (plastin 3)
- PODXL (podocalyxin like)
- PPP1R15A (protein phosphatase 1 regulatory subunit 15A)
- PRKCI (protein kinase C iota)
- QKI (QKI, KH domain containing RNA binding)
- RBP1 (retinol binding protein 1)
- RFTN1 (raftlin, lipid raft linker 1)
- RPL37A (ribosomal protein L37a)
- S100A10 (S100 calcium binding protein A10)
- SAMD4A (sterile alpha motif domain containing 4A)
- SLC7A7 (solute carrier family 7 member 7)
- SOX17 (SRY-box transcription factor 17)
- TAGLN (transgelin)
- TFPI2 (tissue factor pathway inhibitor 2)
- TGFBI (transforming growth factor beta induced)
- TPM1 (tropomyosin 1)
- TPM4 (tropomyosin 4)

Decreased expression (59):
1060P11.3, ADAM28, ADGRG1, AGR2, AKR1B10, APOBEC3B, CBR3, CCL5, CEACAM7, DHRS9, DUSP4, DUSP6, ETV1, GCLC, GNAI1, GOLM1, GSAP, GZMA, H4C3, HES1, HNMT, HSD17B2, LAT2, MMP1, MTSS1,
MUC5B, NAV3, NDRG2, NPTX2, NR2F2, NT5E, PEG3, PHLDA2, PLAGL1, PLAT, PRKACB, PRKCH, PROM1, RASA1, RHOBTB3, RTN1, SLC16A6, SLC4A4, SLCO4A1, SRI, STK39, SYT1, TCN1, TESC, TFF1,
TGFA, TIAM1, TPSAB1, TPSB2, TRD, TRDV3, TRIM2, TSPAN8, TXNIP
